Requirement Centriolar Satellites Cilium GSE123017 1
Homo sapiens, Enrichr library RNAseq Automatic GEO Signatures Human

Study: GSE123017
Set type: genes differentially expressed between conditions of a GEO RNA-seq study

Up-regulated or higher (250):
IPCEF1, URGCP-MRPS24, BNC1, CTD-2370N5.3, USP12, SLC37A2, HPSE, MUC5AC, DUSP10, MMGT1, RP11-321N4.5, ARPIN, DMBT1, SNAP25, PSD3, TRABD2A, TENT5C, KCTD9, CWC22, ZC3H12C, CLU, SAMD9L, MAP10, COX20, ETS2,
ZNF33B, PLPP3, ZIC2, ADAMTS5, KIF5C, DIS3L, SAMD9, AP1S3, TMOD2, SYNE2, SPTSSA, ZNF43, PDK4, ZNF829, CYRIA, HSDL2, HNMT, NR2E1, STRBP, HERC5, CC2D2A, PNPLA4, ARHGDIB, ADAMTS15, CLGN,
ODAD2, EVI2A, KRIT1, MAP3K1, GPR143, PHF6, SGK3, RBM47, GCLM, ZNF90, TPD52, SYTL2, EML5, PCLO, PDE7B, JCAD, BTBD8, MARK1, TMEM237, LIMA1, SPTLC3, HTRA3, EVI2B, ARSL, HAS3,
C4orf36, AL031664.1, CD96, BORCS7, EPHA4, MGA, BLK, MAB21L3, GUSBP9, RETREG1, RTL3, LACTB2, CTD-2161E19.1, ZSWIM5, MYPN, SH3GL3, RPS26P31, HOXB7, CDK6, ACSS3, EPB41L3, PTN, SLC25A46, GNG4, KAZN,
EIF3EP1, STMN1, AHR, PSIP1, NRG1, MAL2, CAVIN2, RP11-27I1.4, MCAM, C3, DKK2, PLEKHH1, ISM1, HERC4, LRRCC1, AGTR1, GLDC, H1-0, DIO2, CCL20, SLC2A11, SAPCD1, CDO1, SYCP2, IFT25,
GTF2A2, PTPRG, FAM184A, SLC4A11, HSPA4L, GPR160, QRFP, SH3RF3, DERA, PPP1R3G, MUSK, GOLGA2P5, CACNA1G, PARP10, GALNT3, RP11-434D12.1, TMEFF2, TFRC, UNC5C, LARP7, GABRE, FAM107B, H2BC18, CYTIP, ARL14EPL,
MGAT4C, HIF3A, IMPA2, NXPH2, ACOT4, AFAP1L2, CAT, ARRDC3, ZNF8-ERVK3-1, AVPI1, GNG2, MGAT4A, PEG10, SHISA2, HOXB3, GAREM2, LONRF3, MACROD2, ZDHHC23, FAM167A, ABCD3, CPT1A, CNKSR3, KCNH1, RASEF,
KCNQ3, DRD2, MYBL1, ATP6V1B2, TLCD4-RWDD3, MC2R, MYO5C, PRKAG2, NEDD4L, CD24, TMEM71, SLC22A23, AC006978.6, CRISPLD2, CALCB, BCL2L11, LNX1, HOXB9, OR7E14P, ACVR1C, COLEC12, ATP6V0D2, BMERB1, RAP1GAP2, BMS1P7,
CRACD, MTURN, DEPDC7, SLC4A4, CTD-3105H18.18, MARCHF3, ISCA1, GNG11, AFP, ARTN, ATOH8, PMS2P9, FAM24B, ZNRF2, GAD1, GDNF, DOCK11, REEP5, DLX5, MEIOC, SNTB2, NMU, NPIPA5, C5orf63, ADGRE5,
ZNF682, PITX1, HOXB6, GRIN2A, HLF, PLEKHA7, IL1RN, ELOVL2, SIX2, TSNAX, DUSP4, ADAM22, CTD-2192J16.20, KCTD4, ADRB2, CTTNBP2, RBP4, RP5-850E9.3, LHX4, FBXO48, HOXB5, AGGF1P2, SMIM10, PTGES, RP11-1070B7.2

Down-regulated or lower (250):
ADAM19, ADAMTS7, ADAMTSL5, ADGRL2, ADPRH, AMPH, ANPEP, AP000769.1, APCDD1L, ATP13A2, BBS5, BEND4, BGN, BHLHE40, C8orf48, CCDC152, CCDC3, CCL28, CDKL2, CERCAM, CERS1, CH507-42P11.8, CHDH, CHFR, CHPF,
CHPF2, CHSY3, CLDN11, CNKSR2, COL11A1, COL27A1, COL4A1, COL4A2, COL5A1, COL6A1, COL6A3, COL7A1, CRACR2B, CREG1, CRIP2, CRISPLD1, CSPG4, CTSK, CYP26B1, CYP27A1, DHCR7, DIP2C-AS1, DIRAS1, DMRT3, DPP7,
DSP, ECE1, EFNB1, EHBP1L1, EHD3, ENDOD1, ENG, EPHA6, EPHX2, FADS2, FAM50B, FASN, FAT3, FERMT1, FLRT2, FMOD, FOXE1, FOXL2, FOXS1, FSCN1, FURIN, FUT4, G0S2, GALNT10, GALNT14,
GHDC, GPR63, GPX3, GSTM3, GYPE, HCN2, HDLBP, HOMER2, HSPB6, IFI44L, IFNWP19, IGFBP4, IGSF3, IL1RAPL1, ITGA5, ITGB3, ITGB5, JUNB, KBTBD11, KCNA7, KCNG1, KCTD12, KCTD14, KDELR3, KIF21B,
KRT81, KRTAP2-3, LAMB1, LAMB3, LAMC1, LDB2, LDLR, LHX1, LMCD1, LRFN5, LRRN1, LTBP2, LTBP3, LY6E, MAGED1, MAGED2, MAN1B1, MAN2C1, MAP2, MFAP2, MFAP4, MFGE8, MMP11, MMP14, MRC2,
MSC, MYLK2, MYRF, NCAM2, NCF2, NDNF, NHERF2, NHSL2, NIBAN1, NIPAL4, NLRP3, NMNAT2, NOTCH3, NPEPL1, NSMCE1, P3H3, P3H4, PCDH10, PCDHA6, PCDHB2, PCDHB5, PCDHGA9, PCDHGB2, PCM1, PCSK1N,
PDGFA, PKD1, PLA2G15, PLCG1, PLEKHG5, PLOD1, PLPP2, PLTP, PLXDC2, PLXNA4, PLXNB3, PLXND1, PODXL, PODXL2, PPCS, PRICKLE3, PSTPIP2, PTER, PTGFRN, PTPN18, PVR, PYCR1, RAC3, RASA4, RGS11,
RGS3, RP11-366M4.11, RP11-415I12.2, RP11-434D2.9, RP11-497H16.5, RP11-545J16.1, RP11-673E1.3, RP11-724O16.1, RPL18AP3, RTL8B, SCARF2, SCD, SEC16B, SEMA7A, SERPINE1, SERPING1, SERPINH1, SESN3, SGCA, SH3BP1, SHC2, SLAMF7, SLC1A1, SLC1A5, SLC39A4,
SLC45A2, SLITRK5, SMPD1, SNAI1, SNED1, SPDYE10, SPINT1, ST6GAL2, SULF1, TBC1D2B, TBX18, TGFB1, TGFBI, TGM2, THSD7A, TIMP3, TMEM158, TMEM160, TMEM169, TMSB4X, TNFRSF10D, TNFSF12, TNS1, TRANK1, TRIM61,
TSPO, TSPYL2, TUBA4A, VANGL2, VASN, VEGFA, VSTM4, WIPF1, WNK4, XYLT2, ZIC4, ZIK1, ZNF141, ZNF154, ZNF354C, ZNF439, ZNF501, ZNF525, ZNF570, ZNF608, ZNF681, ZNF737, ZNF785, ZNF793, ZYX
